# Neratinib (maleate)_A-172

Organism: Homo sapiens
Source: Harmonizome dataset Tahoe Therapeutics Tahoe 100M Perturbation Atlas
Set type: drug perturbation
Association: gene-drug perturbation associations by differential expression of gene following drug perturbation
Measurement: gene expression by RNA-seq

Neratinib (maleate) perturbation in A-172 cell line (Tahoe Therapeutics)

Increased expression (100):
- ABCA1 (ATP binding cassette subfamily A member 1)
- IGFN1 (immunoglobulin like and fibronectin type III domain containing 1)
- CSTB (cystatin B)
- AHNAK2 (AHNAK nucleoprotein 2)
- AHNAK (AHNAK nucleoprotein)
- AKAP12 (A-kinase anchoring protein 12)
- CDH13 (cadherin 13)
- SLC39A11 (solute carrier family 39 member 11)
- ITGA3 (integrin subunit alpha 3)
- LOXL2 (lysyl oxidase like 2)
- PODXL (podocalyxin like)
- PLAT (plasminogen activator, tissue type)
- TPM4 (tropomyosin 4)
- SQSTM1 (sequestosome 1)
- RNF213 (ring finger protein 213)
- SH3KBP1 (SH3 domain containing kinase binding protein 1)
- TRIO (trio Rho guanine nucleotide exchange factor)
- HDAC9 (histone deacetylase 9)
- CACNA2D3 (calcium voltage-gated channel auxiliary subunit alpha2delta 3)
- PRELID2 (PRELI domain containing 2)
- APP (amyloid beta precursor protein)
- PBX3 (PBX homeobox 3)
- LMNA (lamin A/C)
- MYOF (myoferlin)
- PLEC (plectin)
- TIMP2 (TIMP metallopeptidase inhibitor 2)
- RSAD2 (radical S-adenosyl methionine domain containing 2)
- ANKRD11 (ankyrin repeat domain 11)
- COL5A1 (collagen type V alpha 1 chain)
- RHOBTB3 (Rho related BTB domain containing 3)
- MAP1B (microtubule associated protein 1B)
- SPTAN1 (spectrin alpha, non-erythrocytic 1)
- SPTBN1 (spectrin beta, non-erythrocytic 1)
- ASPH (aspartate beta-hydroxylase)
- KLF7 (KLF transcription factor 7)
- SCD (stearoyl-CoA desaturase)
- NFE2L1 (NFE2 like bZIP transcription factor 1)
- MACF1 (microtubule actin crosslinking factor 1)
- FLNB (filamin B)
- KCNMA1 (potassium calcium-activated channel subfamily M alpha 1)
- CDC42BPA (CDC42 binding protein kinase alpha)
- NIBAN1 (niban apoptosis regulator 1)
- MPRIP (myosin phosphatase Rho interacting protein)
- EFNA5 (ephrin A5)
- CCND1 (cyclin D1)
- TM4SF19 (transmembrane 4 L six family member 19)
- ZMIZ1 (zinc finger MIZ-type containing 1)
- IMMP2L (inner mitochondrial membrane peptidase subunit 2)
- SEPTIN9 (septin 9)
- PALM2AKAP2 (PALM2 and AKAP2 fusion)
- EGFR (epidermal growth factor receptor)
- ITGA6 (integrin subunit alpha 6)
- EIF2AK2 (eukaryotic translation initiation factor 2 alpha kinase 2)
- IFIT3 (interferon induced protein with tetratricopeptide repeats 3)
- DSG2 (desmoglein 2)
- RND3 (Rho family GTPase 3)
- CTSB (cathepsin B)
- EZR (ezrin)
- PRKAG2 (protein kinase AMP-activated non-catalytic subunit gamma 2)
- SFTPA2 (surfactant protein A2)
- AUTS2 (activator of transcription and developmental regulator AUTS2)
- DSPP (dentin sialophosphoprotein)
- SAMD9 (sterile alpha motif domain containing 9)
- CAPN2 (calpain 2)
- DST (dystonin)
- ARHGEF2 (Rho/Rac guanine nucleotide exchange factor 2)
- LAMC1 (laminin subunit gamma 1)
- PDXK (pyridoxal kinase)
- HLA-B (major histocompatibility complex, class I, B)
- NAV1 (neuron navigator 1)
- ITPR3 (inositol 1,4,5-trisphosphate receptor type 3)
- RPS6KA2 (ribosomal protein S6 kinase A2)
- LRRFIP1 (LRR binding FLII interacting protein 1)
- ANK2 (ankyrin 2)
- UAP1 (UDP-N-acetylglucosamine pyrophosphorylase 1)
- ABL2 (ABL proto-oncogene 2, non-receptor tyrosine kinase)
- SYTL3 (synaptotagmin like 3)
- L1CAM (L1 cell adhesion molecule)
- LDHA (lactate dehydrogenase A)
- TPM3 (tropomyosin 3)
- ANKIB1 (ankyrin repeat and IBR domain containing 1)
- KIAA1549L (KIAA1549 like)
- S100A10 (S100 calcium binding protein A10)
- FLNA (filamin A)
- HSP90AA1 (heat shock protein 90 alpha family class A member 1)
- PKM (pyruvate kinase M1/2)
- GARS1 (glycyl-tRNA synthetase 1)
- ASAP2 (ArfGAP with SH3 domain, ankyrin repeat and PH domain 2)
- TRAM2 (translocation associated membrane protein 2)
- TBC1D5 (TBC1 domain family member 5)
- SLC7A11 (solute carrier family 7 member 11)
- NUPR1 (nuclear protein 1, transcriptional regulator)
- RAD51B (RAD51 paralog B)
- MARCHF4 (membrane associated ring-CH-type finger 4)
- IFIT2 (interferon induced protein with tetratricopeptide repeats 2)
- KLF6 (KLF transcription factor 6)
- PTPN14 (protein tyrosine phosphatase non-receptor type 14)
- S100A11 (S100 calcium binding protein A11)
- BACE2 (beta-secretase 2)
- IFITM1 (interferon induced transmembrane protein 1)

Decreased expression (100):
HSPA5, LOX, SPARC, UBC, COL8A1, SERPINE1, FBN1, TMSB10, COL3A1, DCBLD2, SOD2, COL5A2, PTMA, FNDC3B, GLIS3, COL1A2, VIM, KIFAP3, ARL15, NAP1L1, SLC5A3, ARL6IP1, HSP90B1, GLS2, TOP2A,
RPS27A, OGA, NHS, GAPDH, IGFBP3, SERPINE2, COPA, TFPI, DPYSL3, MDM2, FRMD4A, DENND5A, PSD3, RAI14, HUWE1, HIVEP3, AKT3, TPST1, CYLD, ANKRD10, MEIS2, FTH1, FRMD5, TM4SF1, HLA-E,
ATP13A3, VMP1, RBMS3, HIVEP2, ZNF207, BNIP3L, CDK6, TNS3, TPT1, GULP1, TTC3, DLG1, NT5C2, NEK7, PRRX1, ACBD3, SPAG9, EIF2AK3, MBNL2, KDM3A, EPS8, CHD9, HMGB2, TBC1D23, SUCO,
TMEM263, TNIP1, FNIP1, SEMA3C, EHBP1, SEC31A, PSME4, SLC4A7, HIP1, LRRC49, SLC6A6, TMOD1, ZFC3H1, ATP1B1, MRTFA, RAB1A, NUCKS1, ARSJ, UBE2E2, DHRSX, WTAP, MRPS6, COL27A1, XRCC5, ASPM
